Set: AKT1.AKT2.AKT3 CPC004 PC3 24H:BRD-K80431395-001-02-4:10
Species: Homo sapiens
Database: KEA3, L1000FWD kinase drug targets library
Content: genes that change under drugs that target the kinase (L1000)

Genes (477):
TRAC, ZNF91, RIT1, FAM162A, TMX4, KMO, DTL, TMT1A, TM4SF20, CTH, XPOT, TMEM45A, NET1, VWA5A, PDE3B, TUFT1, CENPU, PILRB, INHBA, PRKACB, PRKCB, IGF1, AKR1C2, KCNJ2, DSCC1,
PRC1, CIT, TARDBP, FASN, FHL2, TNFAIP6, QDPR, CAST, PIMREG, NCAPG2, SLC38A2, KRT18, TRIM29, PPARD, IL1RAP, TPD52L1, CCDC6, CDC7, CAV2, CENPE, HMMR, DSC2, RAB3GAP1, PSMD10, MMP9,
POLD1, COL7A1, CPE, AHCYL1, OLFM1, HSPA5, NCAPD3, POLE3, EIF1AY, ELF3, VLDLR, UNG, KCNMA1, MAD2L1, SCG2, ACACB, SRSF7, CALM1, ABHD4, GPI, CCR5, SERINC3, APPBP2, GLS, DHCR7,
SLC38A1, CBS, ACKR1, LIG1, NDUFA7, GAREM1, UCP2, KRT6B, NUPR1, FANCI, YARS1, FBN2, THBS2, BCL6, DNAJB2, IGFBP6, USP7, CDKN1A, SRSF2, MICALL1, RAB4A, CYCS, PNRC1, RPL10, GRAMD1C,
MCM3, PECR, ORAI3, SMC4, MCM6, TLK2, MTHFD2, SLC39A14, HBP1, HERPUD1, AK4, DLGAP5, MKI67, ZHX2, TNFRSF11B, SLC1A5, CTSC, GFPT1, ITGA6, PRIM1, ADA2, MCM4, TRIB3, USP47, GARS1,
WNT5A, KLF5, KNTC1, ASNS, LGR5, SLC7A11, PHGDH, AUTS2, STAU1, SMC1A, EIF2S2, ELL2, CHAC1, SARS1, PAICS, WDR45, KRT23, SKP1, PSEN1, NCAPG, SLC25A36, EBP, CEP55, TUBA1A, ADAM17,
WAC, LRRC1, SPOP, LMO3, CKS2, VRK1, PBK, FADS1, KIF23, NVL, PRSS8, DDX39A, ENOSF1, TFRC, MKNK2, GINS3, RFC3, BTN3A3, CD320, CSAD, MCM5, CHIC2, CDC42, ATP5MG, IFI44,
ZNF217, TPBG, DNAJC3, RAD51AP1, EEIG1, EPRS1, BASP1, HMGB2, DUT, SELENOW, FEN1, VGLL4, IL1B, GPRC5A, MT1E, PDCD4, PCK2, ITM2A, ANPEP, EIF5, CEBPG, ZBTB20, TK1, EXO1, SHCBP1,
MVP, MED28, HMGB3, ANXA3, NRGN, DSP, SLBP, CDH1, TAX1BP1, CYBA, GBP1, CLIC3, PPP1R15A, AKR1B10, PLK1, HBB, MAMLD1, DDIT3, DBI, SRD5A1, TRD, NELL2, GZMA, IGFBP3, ICMT,
ST6GAL1, AREG, CALD1, MPZL2, IL1R2, PRKAR2B, EMP3, CPNE1, F3, CCND1, DNAJC9, WIPI1, EPCAM, RCAN1, MCM7, TSC22D3, AP2M1, MME, STAB1, ADAMTS5, ITGAV, GINS1, PIN1, TIMELESS, TSEN2,
HSPA13, LTF, STX3, AKR1C3, HAPLN1, GABRP, CDKN2C, EGR3, ATF4, CARS1, ARHGEF2, RNF19B, RRAGC, UBAP1, SERTAD2, LRRC8D, CRK, FN1, ITGAE, PLK2, ACBD3, MAGEA6, ADAMTS1, EIF1AX, DDIT4,
GULP1, KDM5B, PDGFA, RBKS, AMOTL2, KLK6, CD55, ALDH3A1, SIAH2, POLR1D, IL17RB, COL14A1, H2AZ2, RRM2, NEDD4L, LEF1, FZD10, IGFBP2, PGAM1, PLPP2, TRIM16, DACT1, CCNG2, GSDME, SLC1A4,
HMOX1, BTG1, S100P, TRIP13, FCN1, XBP1, STC2, AQP1, CD9, PDLIM5, NIBAN1, CBR3, GADD45A, MGP, CCL5, GUK1, TARS1, GDF15, FASTKD5, SUSD6, TACC3, DHFR, HELLS, BLM, WT1,
ALOX15B, DKK3, AARS1, SEL1L3, HJURP, TXNRD1, TGIF1, MT1F, FZD2, ANKRD36B, PRSS3, CBLB, TFAP2B, UGDH, DSG3, SPARC, XIST, KIF2C, PCOLCE2, MAOB, GCLC, CCNA2, TM4SF1, MET, KRT17,
MED13, PSPH, VCL, AGR2, CDK2, SLC7A5, PLS3, CXCL9, SPINT1, PHACTR2, TRIM14, KIF20A, TFAP2A, HMGN5, ATP6V1C1, ENO1, SLPI, SHMT2, RFC5, HECA, EPB41L2, CD24, OSBPL10, CKB, CDKN1C,
CDC25A, TYMS, MFAP5, CANT1, SUB1, KLF10, PTX3, SRSF3, KIF15, ZWINT, MPHOSPH9, NCOA3, B4GALT1, ASF1B, NEU1, GCNT3, FANCA, COL6A1, SCML1, CD14, MICAL2, RPS4Y1, WASL, ATP9A, ASPN,
PPL, TALDO1, SQLE, KRT81, DUSP1, KCNK1, SNRNP25, MAGEA3, CDCA4, LAMB3, MT1G, LPL, STK17A, ITGB4, GPX3, MT1H, MYBL1, OIP5, MYBL2, FLRT2, PIK3C2B, SLC3A2, AMIGO2, NUSAP1, SOS2,
CXCL10, DOCK9, PLPP3, MAP4K4, ATAD2, RRAS2, LDLR, CTBP2, BLVRB, NEDD9, GINS2, PSAT1, UBE2H, NR2F2, MCM10, ZNF12, LARP6, FBLN2, IDH2, SLC2A1, UPP1, MTSS1, RAB11FIP1, TNPO1, SCD,
NETO2, PSMF1, KIF18B, SLC7A1, PIM1, IDI1, RFC2, CLDN4, CDK1, IL6, PNISR, GAL, STC1, SPINK1, STK24, SERPINB5, DNAJB9, CAV1, GREM1, CLIC4, HMGCS1, UBR7, CA12, AKR1C1, SERPINF1,
RHOB, POLE2
